methazolamide-2733
Homo sapiens, Harmonizome dataset CMAP Signatures of Differentially Expressed Genes for Small Molecules

Set type: small molecule perturbation
Association: gene-small molecule associations by differential expression of gene following small molecule perturbation
Measurement: gene expression by microarray

Increased expression (98):
ADAM7, AFDN, ALDH6A1, ALDOB, ANK3, ARHGAP28, AZGP1, BMP8A, CACNB3, CALML3, CDHR2, CEACAM1, CENPB, CHI3L1, CORO2B, CST1, CYP39A1, CYP4F11, EBF2, EDDM3A, EGFR, EPHB2, ERG28, FAM106A, FAM13C,
FGF6, FGFR2, FLJ11292, FLJ21369, FLT3LG, FLT4, GRIA3, H2AC14, HEYL, HOXA6, HOXB3, HPR, HRK, HSPB6, HTR4, HTR7P1, ICOS, IL12B, IL1RN, IL33R, KCND3, KCNJ1, KRT81, KSR1, LENEP,
LMF1, MDM2, MID1, NEK11, NLGN1, NR2E3, NRG1, PADI4, PAPOLB, PAX8, PBOV1, PDLIM5, PICALM, PLCH1, POM121L9P, POU1F1, PPP1R2C, PRDM12, PRKCA, PRSS22, PTGER3, RBM12B, RCE1, RPLP2, SCN2B,
SEMG2, SEZ6L, SIGLEC5, SIGLEC8, SIX3, SLC9A2, SLCO2A1, SMR3B, SORBS2, SPART, SPRR2B, SPTLC3, ST8SIA3, SUPT20H, SYT1, TJP3, TLX2, TMEM212, TRIO, TSBP1, XDH, ZNF235, ZNF44

Decreased expression (99):
ACADSB, ALKBH4, AMT, ANKFY1, AOPEP, AP5S1, APOLD1, BTBD8, C21orf91, C8orf44, CARF, CCDC57, CCDC71, CEP295, CHMP6, CLCN5, CLGN, CLIP2, COLQ, CTC1, CTNNBL1, CWF19L1, DHRS11, DUSP4, DYNC2H1,
EMILIN2, ENTPD5, ERCC2, F13A1, FGL2, FKBP9, FOXK2, FRS3, GBP2, GID4, GK3, GNG4, GSTA4, HERC5, HRAS, IKZF5, INCENP, INF2, KCTD20, KIAA0753, KIF23, KLF3, KPNA4, LIG4, LSP1,
MAP3K1, MBTPS2, MNS1, MYOZ3, NBR2, NCALD, NFKBIL1, NINJ2, NOL10, NUDT18, PDE6H, PDZD7, PIK3R5, PIR, PLA2G7, PLD3, POLR1F, PORCN, PPP4R3B, PRDM1, PTH2R, R3HCC1L, SCD5, SCG5, SENP2,
SERINC5, SGMS1, SLC68A1, SLC7A9, SMUG1, SPAG1, STAG3L4, STX11, SYCP2, TEC, THBS3, TMEM242, TMEM53, TNFSF9, UAP1L1, USP5, USP6, VPS33A, WT1-AS, ZBTB25, ZFP30, ZNF219, ZNF225, ZNHIT2
